CPC018 A375 6H-mycophenolic acid-10.0
Homo sapiens, Enrichr library LINCS L1000 Chem Pert

Set type: genes differentially expressed after treatment with a drug or compound
Resource: https://clue.io/

Up-regulated or higher (27):
ADRA1A, AGTR1, AGTR2, AKAP13, ALDH1L1, ANO10, APOE, ART3, AURKA, BBS4, BMP15, CCDC177, CENPN, CEP85, COPZ2, DR1, GHR, GYS1, IER3IP1, IL16, KAZN, KIAA0753, MTMR7, NRXN2, NUBP2,
WNT7A, XK

Down-regulated or lower (32):
- MTHFD2 (methylenetetrahydrofolate dehydrogenase (NADP+ dependent) 2, methenyltetrahydrofolate cyclohydrolase)
- ZNF79 (zinc finger protein 79)
- DCPS (decapping enzyme, scavenger)
- DAXX (death domain associated protein)
- ZNHIT2 (zinc finger HIT-type containing 2)
- CST8 (cystatin 8)
- AGK (acylglycerol kinase)
- CISD1 (CDGSH iron sulfur domain 1)
- ZNF783 (zinc finger protein 783)
- ZNF586 (zinc finger protein 586)
- ANKRD36BP2 (ankyrin repeat domain 36B pseudogene 2)
- ARHGEF18 (Rho/Rac guanine nucleotide exchange factor 18)
- HROB (homologous recombination factor with OB-fold)
- IGHM (immunoglobulin heavy constant mu)
- FMO2 (flavin containing dimethylaniline monoxygenase 2)
- LARP1 (La ribonucleoprotein 1, translational regulator)
- CCDC33 (coiled-coil domain containing 33)
- ZNHIT6 (zinc finger HIT-type containing 6)
- HSPH1 (heat shock protein family H (Hsp110) member 1)
- TFDP1 (transcription factor Dp-1)
- CACNB1 (calcium voltage-gated channel auxiliary subunit beta 1)
- DICER1 (dicer 1, ribonuclease III)
- PRRC2C (proline rich coiled-coil 2C)
- MELK (maternal embryonic leucine zipper kinase)
- NALF2 (NALCN channel auxiliary factor 2)
- PUM2 (pumilio RNA binding family member 2)
- PPIL2 (peptidylprolyl isomerase like 2)
- CCDC40 (coiled-coil domain 40 molecular ruler complex subunit)
- EYA2 (EYA transcriptional coactivator and phosphatase 2)
- FZD7 (frizzled class receptor 7)
- PRUNE1 (prune exopolyphosphatase 1)
- CHRNG (cholinergic receptor nicotinic gamma subunit)
